# CRCGN014_HEPG2_24H:D17

Organism: Homo sapiens
Source: Harmonizome dataset Carcinogenome Chemical Perturbation Carcinogenicity Signatures
Set type: small molecule perturbation
Association: gene-small molecule perturbation associations by differential expression of gene following small molecule perturbation
Measurement: gene expression by L1000 assay

(s)-cyano(3-phenoxyphenyl)methyl (1r,3r)-3-(2,2-dibromovinyl)-2,2-dimethylcyclopropanecarboxylate 20.15 um perturbation at 24 h in HEPG2 (Carcinogenome)

Increased expression (44):
- CXCL2 (C-X-C motif chemokine ligand 2)
- RXYLT1 (ribitol xylosyltransferase 1)
- P4HA2 (prolyl 4-hydroxylase subunit alpha 2)
- ABCC5 (ATP binding cassette subfamily C member 5)
- SQOR (sulfide quinone oxidoreductase)
- ADGRE5 (adhesion G protein-coupled receptor E5)
- ADRB2 (adrenoceptor beta 2)
- INPP4B (inositol polyphosphate-4-phosphatase type II B)
- HERC6 (HECT and RLD domain containing E3 ubiquitin protein ligase family member 6)
- PPP1R13B (protein phosphatase 1 regulatory subunit 13B)
- PHKG2 (phosphorylase kinase catalytic subunit gamma 2)
- MYLK (myosin light chain kinase)
- CARMIL1 (capping protein regulator and myosin 1 linker 1)
- P4HTM (prolyl 4-hydroxylase, transmembrane)
- SATB1 (SATB homeobox 1)
- CASP2 (caspase 2)
- ATP11B (ATPase phospholipid transporting 11B (putative))
- HDGFL3 (HDGF like 3)
- MAP7 (microtubule associated protein 7)
- GATA3 (GATA binding protein 3)
- CCNF (cyclin F)
- SNAP25 (synaptosome associated protein 25)
- EPN2 (epsin 2)
- CYCS (cytochrome c, somatic)
- EPHB2 (EPH receptor B2)
- ICAM1 (intercellular adhesion molecule 1)
- IKBKE (inhibitor of nuclear factor kappa B kinase subunit epsilon)
- SMARCD2 (SWI/SNF related BAF chromatin remodeling complex subunit D2)
- KIF20A (kinesin family member 20A)
- PPARG (peroxisome proliferator activated receptor gamma)
- CHAF1B (chromatin assembly factor 1 subunit B)
- PACSIN3 (protein kinase C and casein kinase substrate in neurons 3)
- CCL2 (C-C motif chemokine ligand 2)
- TIAM1 (TIAM Rac1 associated GEF 1)
- CNTLN (centlein)
- SOCS2 (suppressor of cytokine signaling 2)
- ABI3BP (ABI family member 3 binding protein)
- DHDDS (dehydrodolichyl diphosphate synthase subunit)
- NR1H2 (nuclear receptor subfamily 1 group H member 2)
- MAP3K4 (mitogen-activated protein kinase kinase kinase 4)
- BAMBI (BMP and activin membrane bound inhibitor)
- CHEK2 (checkpoint kinase 2)
- RAPGEFL1 (Rap guanine nucleotide exchange factor like 1)
- BIRC2 (baculoviral IAP repeat containing 2)

Decreased expression (37):
- CD320 (CD320 molecule)
- CCDC86 (coiled-coil domain containing 86)
- PPP2R3C (protein phosphatase 2 regulatory subunit B''gamma)
- HSD17B11 (hydroxysteroid 17-beta dehydrogenase 11)
- KDM3A (lysine demethylase 3A)
- DNAJA3 (DnaJ heat shock protein family (Hsp40) member A3)
- TIMM9 (translocase of inner mitochondrial membrane 9)
- DNM1L (dynamin 1L)
- FBXL12 (F-box and leucine rich repeat protein 12)
- LDHD (lactate dehydrogenase D)
- TUBB6 (tubulin beta 6 class V)
- CDKN1B (cyclin dependent kinase inhibitor 1B)
- COG2 (component of oligomeric golgi complex 2)
- CNDP2 (carnosine dipeptidase 2)
- TLCD3A (TLC domain containing 3A)
- ITGB1BP1 (integrin subunit beta 1 binding protein 1)
- CDC20 (cell division cycle 20)
- TRIB3 (tribbles pseudokinase 3)
- CDC25B (cell division cycle 25B)
- PCNA (proliferating cell nuclear antigen)
- VAT1 (vesicle amine transport 1)
- ITFG1 (integrin alpha FG-GAP repeat containing 1)
- TENT4A (terminal nucleotidyltransferase 4A)
- HMGCS1 (3-hydroxy-3-methylglutaryl-CoA synthase 1)
- CHMP4B (charged multivesicular body protein 4B)
- PLEKHJ1 (pleckstrin homology domain containing J1)
- FOS (Fos proto-oncogene, AP-1 transcription factor subunit)
- GNAS (GNAS complex locus)
- PPP2R5E (protein phosphatase 2 regulatory subunit B'epsilon)
- DPP8 (dipeptidyl peptidase 8)
- HMG20B (high mobility group 20B)
- GPHRA (golgi pH regulator A)
- RNF167 (ring finger protein 167)
- CCNB1 (cyclin B1)
- FOXO4 (forkhead box O4)
- CRK (CRK proto-oncogene, adaptor protein)
- SLC7A5 (solute carrier family 7 member 5)
